Tranilast_Hs 766T
Homo sapiens, Harmonizome dataset Tahoe Therapeutics Tahoe 100M Perturbation Atlas

Tranilast perturbation in Hs 766T cell line (Tahoe Therapeutics)

Set type: drug perturbation
Association: gene-drug perturbation associations by differential expression of gene following drug perturbation
Measurement: gene expression by RNA-seq

Increased expression (100):
- TIMP3 (TIMP metallopeptidase inhibitor 3)
- PDE4D (phosphodiesterase 4D)
- PALM2AKAP2 (PALM2 and AKAP2 fusion)
- MTSS1 (MTSS I-BAR domain containing 1)
- CD55 (CD55 molecule (Cromer blood group))
- SLC35F3 (solute carrier family 35 member F3)
- IL1RAPL1 (interleukin 1 receptor accessory protein like 1)
- BCAR3 (BCAR3 adaptor protein, NSP family member)
- ST3GAL6 (ST3 beta-galactoside alpha-2,3-sialyltransferase 6)
- EFNA5 (ephrin A5)
- MACF1 (microtubule actin crosslinking factor 1)
- RAD51B (RAD51 paralog B)
- KCNMA1 (potassium calcium-activated channel subfamily M alpha 1)
- HMGA2 (high mobility group AT-hook 2)
- HIVEP3 (HIVEP zinc finger 3)
- SULF2 (sulfatase 2)
- INTS6 (integrator complex subunit 6)
- LAMC2 (laminin subunit gamma 2)
- SMYD3 (SET and MYND domain containing 3)
- PODXL (podocalyxin like)
- PDLIM5 (PDZ and LIM domain 5)
- AKAP13 (A-kinase anchoring protein 13)
- BLCAP (BLCAP apoptosis inducing factor)
- CLIC4 (CLIC family member 4)
- EGFR (epidermal growth factor receptor)
- IMMP2L (inner mitochondrial membrane peptidase subunit 2)
- DPYD (dihydropyrimidine dehydrogenase)
- ASPH (aspartate beta-hydroxylase)
- RABGAP1L (RAB GTPase activating protein 1 like)
- RALY (RALY heterogeneous nuclear ribonucleoprotein)
- EXT1 (exostosin glycosyltransferase 1)
- ZMYND8 (zinc finger MYND-type containing 8)
- AOPEP (aminopeptidase O (putative))
- MYH9 (myosin heavy chain 9)
- KIAA1671 (KIAA1671)
- MAML2 (mastermind like transcriptional coactivator 2)
- ABI3BP (ABI family member 3 binding protein)
- FOXO1 (forkhead box O1)
- NRIP1 (nuclear receptor interacting protein 1)
- SP100 (SP100 nuclear body protein)
- MAP4K4 (mitogen-activated protein kinase kinase kinase kinase 4)
- DST (dystonin)
- IFI44L (interferon induced protein 44 like)
- HDAC9 (histone deacetylase 9)
- DOCK4 (dedicator of cytokinesis 4)
- GBE1 (1,4-alpha-glucan branching enzyme 1)
- ANO1 (anoctamin 1)
- FAF1 (Fas associated factor 1)
- CDH11 (cadherin 11)
- AGAP1 (ArfGAP with GTPase domain, ankyrin repeat and PH domain 1)
- EXOC4 (exocyst complex component 4)
- LUZP1 (leucine zipper protein 1)
- MDM2 (MDM2 proto-oncogene)
- ABCA1 (ATP binding cassette subfamily A member 1)
- EPB41L1 (erythrocyte membrane protein band 4.1 like 1)
- SEMA4A (semaphorin 4A)
- STAT1 (signal transducer and activator of transcription 1)
- HERC4 (HECT and RLD domain containing E3 ubiquitin protein ligase 4)
- THSD4 (thrombospondin type 1 domain containing 4)
- SEMA5A (semaphorin 5A)
- HIVEP2 (HIVEP zinc finger 2)
- LMO7 (LIM domain 7)
- ANTXR2 (ANTXR cell adhesion molecule 2)
- IQCJ-SCHIP1 (IQCJ-SCHIP1 readthrough)
- CSMD2 (CUB and Sushi multiple domains 2)
- TTC28 (tetratricopeptide repeat domain 28)
- CEMIP (cell migration inducing hyaluronidase 1)
- MTAP (methylthioadenosine phosphorylase)
- EIF4G3 (eukaryotic translation initiation factor 4 gamma 3)
- FNDC3B (fibronectin type III domain containing 3B)
- RIGI (RNA sensor RIG-I)
- CUX1 (cut like homeobox 1)
- CORO2A (coronin 2A)
- CNTNAP3 (contactin associated protein family member 3)
- PICALM (phosphatidylinositol binding clathrin assembly protein)
- DGKH (diacylglycerol kinase eta)
- SERPINE2 (serpin family E member 2)
- BRIP1 (BRCA1 interacting DNA helicase 1)
- HLA-B (major histocompatibility complex, class I, B)
- PLXNA2 (plexin A2)
- TBC1D8 (TBC1 domain family member 8)
- VCL (vinculin)
- DDAH1 (dimethylarginine dimethylaminohydrolase 1)
- CDC42BPA (CDC42 binding protein kinase alpha)
- NEK7 (NIMA related kinase 7)
- NSMCE2 (NSE2 SUMO ligase component of SMC5/6 complex)
- PARP14 (poly(ADP-ribose) polymerase family member 14)
- SMAD3 (SMAD family member 3)
- CDK6 (cyclin dependent kinase 6)
- NFAT5 (nuclear factor of activated T cells 5)
- ITGA3 (integrin subunit alpha 3)
- UTRN (utrophin)
- CTBP2 (C-terminal binding protein 2)
- LPP (LIM domain containing preferred translocation partner in lipoma)
- RCOR1 (REST corepressor 1)
- MPRIP (myosin phosphatase Rho interacting protein)
- DOK5 (docking protein 5)
- MECOM (MDS1 and EVI1 complex locus)
- RNF217 (ring finger protein 217)
- INPP4B (inositol polyphosphate-4-phosphatase type II B)

Decreased expression (100):
GAPDH, TMSB10, NDRG1, CLU, FLNB, KRT17, RPS21, LMNA, RPS6, GOLGA4, TRIO, MT2A, ENO1, ANXA1, HSP90B1, ARL6IP1, LOC112694756, S100A10, EMP1, PTMA, RPS8, RPS19, RPS3, RPL11, PGK1,
MARCKS, RPLP2, SQLE, S100A2, GNAS, TMSB4X, DSTN, NAMPT, LDHA, CAV1, GPRC5A, IFITM3, EZR, MT1X, RBM39, S100A9, RPS12, RPL32, EIF1, WASF2, YBX3, CNRIP1, MORF4L2, KTN1, STC1,
HSPA5, RPL8, RPL23, RPL12, LMAN1, TAGLN2, GARS1, MINDY2, CANX, RPS13, PPDPF, PFN1, SH3BGRL3, YBX1, S100A6, KRT6A, PSMA7, TAF1D, RICTOR, RACK1, EIF2S2, GUK1, OGA, MBNL2, CALR,
RPL36, LGALS1, RPL37, ERO1A, RPL5, EFHD2, NUCKS1, FSCN1, SRP54, SF3B2, ITCH, IRF2BP2, DLG1, RPS14, AKAP9, ANXA2, ALDH3A1, SEC61G, RAB2A, SLC25A5, BHLHE40, RPL35, HSP90AB1, ACBD3, RPL19
